Organism: Rattus norvegicus
Source: Enrichr library DrugMatrix
Set type: genes differentially expressed in rat or human cells and tissues after a compound
Resource: https://ntp.niehs.nih.gov/drugmatrix/

Up-regulated or higher (296):
Psmc5, Ryr3, Cisd1, Klhdc3, Lias, Pccb, Cidea, Numa1, Ipo7, Grpel1, Hibadh, Mylk2, Ybx3, Idh3g, Dnaja2, Nob1, Mrpl41, Psmb2, Rfx7, Oas1k, Tmem82, Plekhf1, Spsb1, Tmem43, Hadh,
Trim63, Depp1, Clcc1, LOC120101643, Psmd3, Csrp3, Pacc1, Mrps35, Psmc2, Diaph1, Rps20, Gpihbp1, Cdk11bl1, Adamtsl4, Zfp598, Tsc22d3, Pde4dip, Ubqln1, Mlycd, Rad23b, Mcl1, Tpd52l1, Acsl4, Ppp2r1b, Fkbp5,
Usp2, Slc25a20, Rpl10, Prps1, Usp3, Tmem65, Usp14, Bag3, Slc2a4, Tubb4b, Ctsd, Irf7, Txnip, Pacsin3, Scnm1, Mustn1, C17h6orf62-ps1, Echs1, Lamp2, Tns1, C1qbp, Selenbp1, Ubl3, Nfe2l1, Ezh1,
Cebpd, Pmpca, Oser1, Coq10a, Nudt21, Use1, Ddx1, Glul, Creld1, Psmc4, Dcxr, Nomo1, Phlda3, Acat1, Nit1, Plcd1, Zc3h15-ps3, Acadl, Plcg1, Pik3ip1, Pnrc1, Gyg1, Slc3a2, Cep85, Ikzf5,
Psma4, Uckl1, Mcee, Rheb, Hspa8, Slc12a2, Creg1, Btf3, Atosa, Nedd4l, Ppm1b, Sar1b, Psmd12, Eif5b-ps1, Psmb7, Pdk4, Cblb, Tsc22d1, Nol3, Zwint, Psmd13, Rab11b, Tcp1, Adprs, Apoo,
Mrpl9, Psmd6, Ipo13, Tbx1, Pdk2, Pdlim3, Csde1, Ampd1, Rpl12, Acsl1, Npm1, Fxr2, Nnt, Ece1, Plec, Tcp11l2, Acox1, Cdadc1, Retsat, Abtb1, Abra, Ypel3, Gpcpd1, Eif4ebp1, Wbp1l,
Peli1, Nudt7, Ube2b, Sfr1, Cpd, Etf1, Tmem38a, Rsl1d1, Pxmp4, Cops4, Auh, Selenop, Nfe2l2, Ddx24, Hectd1, Sorbs1, Tnni2, Psmb3, Tob2, Eif3g, Exosc5, Ube2g1, Mybpc1, Vamp5, Herpud1,
Pkig, Ugp2, Ckm, Zfp330, Mob2, Ivd, Cyp4b1, Ciapin1, Terf2ip, Cdkn1a, Acadm, Rsrc2, Ccdc47, Rps19, Klf9, Srsf5, Tmt1a, Psmd4, Ppp1r3c, Cpt1b, Fhl1, Mrpl43, Pfkm, Wbp2, Cops2,
Psma5, Puf60, Vmp1, Cd36, Nufip1, Rbm39, Psmb4, Stmp1, Mphosph8, Pfkfb1, Cpt2, Ube2g2, Retreg1, Dgat2, Psma1, Ctsf, Sult1a1, Ifit3, Eci3, Tmed10, Arl8b, Ptp4a3, Acy1, Ifrd1, Psmc1,
Chac1, Ccdc28a, Slc7a6, Plpbp, Psma6, Slc25a33, G3bp2, Pnpla2, Cnppd1, Gbe1, Tor1aip1, Myot, Psmd11, Nploc4, Trim27, Clpx, Acadvl, Clk4, Psme4, Hadhb, Bag2, Rex1bd, Ppp1cb, Acaa2, Mypn,
Eif3a, Ctsl, Rnf139, Lmod2, Hrc, Sod1, Ubald1, Arrdc2, Ttc1, Ddit4l, Osgin1, Sesn1, Cbfb, Ucp3, Fbxl3, Rmnd5a, Gpx3, Nrbp2, Klf15, H1f0, Hbp1, Psmd2, Prodh1, Myl11, Obscn,
Eif2s1, Nudt4, Tspan8, Ddx50, Dnttip2, Rpl10a, Emc3, Ivns1abp, Txlnb, Cul3, Crat, Nap1l1, Aldh6a1, Decr1, Nudt16, Sf3b2, Lamp1, Maf1, Marchf6, Abcf2, Hnrnpa1

Down-regulated or lower (303):
Agl Ldb3 Plcd4 Ldha Popdc1 Ndufs7 Tpt1 Calm2 Mrpl18 S100a4 Cacng1 Ndufaf8 Ssr2 Coq7 Tsen34 Rnpep Hnrnpk Gpc1 Atp5mc1 Mpc1 Cdh13 Mapk6 Samm50 Tpm1 Kmt5a
Sike1 Ola1 Mdh2 Prdx2 Phkg1 Ostf1 Pole4 Dyrk2 Hspb8 Col6a3 Itga7 Bin1 Stbd1 Palm2akap2 Tppp3 Dnpep Wdr83os Rxrg Ndufb10 Tmem11 Pgp Plekhb2 Tmed2 Hcfc1r1 Nfib
Anapc5 Tfrc Tagln Plpp3 Rcn3 Postn Septin2 Ndufa5 Ehd2 Ankrd10 Mgp Nptxr Alkbh3 Itgb1bp2 Akt2 Mfn2 Nudt3 Rgs5 Slc25a3 Ndufb8 Jtb Bzw2 Uqcrh Ankrd9 Ldhal1
Isca1 Nid2 Cox5a Myh9 Tceal9 Arf4 Hopx Dynlt3 Ahdc1 Oxnad1 Myl3 Macrod1 Snx3 Tmem109 Tmcc2 Mrpl27 Glod5 Tmed9 Zmat2 Atp5f1c Tpm4 Cav1 Cox14 Dab2ip Lgals1
Slc25a4 Sh3bgr Col5a3 Trim72 Col14a1 Slc16a3 Popdc2 Ppa1 Serf2 Cert1 Klhl5 Eef1g Camk2b Htra1 Actn3 Casq1 Atp5mf Atp5mc3 Habp4 Sypl1 Cycs Rnf10 Trak1 Prph Mfap5
Pgk1 Dusp7 Cacna2d1 Wdr1 Vash2 Mrfap1 Cox10 Hsbp1 Gdf1 Ccng1 Nek7 Fermt2 Bola3 Tacr1 Hmga2 Bzw1 Lrrfip1 Sgcb Atp1b1 Klc1 Itgb1 Dynll1 Cd74 Kmt5c Tbca
Cxcl12 Nme2 Selenow Smpd1 Fitm1 Col4a1 Rhoc Kat2b RT1-Da Tpcn1 Apln Snrnp27 LOC685883 Timm17a Lamb1 Sert1 Timm23 Akt1 Hacd1 Pts Hmgn3 G0s2 Cnot2 Akr1b1 Eef1b2
Ibsp Flna Ndufb11 Tubb5 Egln1 Sdhd Igfbp5 Cryab Dstn S100a16 Spop Tpm2 Cfl1 Col6a1 Pecr Rarres2 Abi3bp Timm21 Lmcd1 Btbd1 Bpgm Taldo1 Rab11fip5 Pdlim1 Stac3
LOC690109 Cav3 Tspan12 Pmp22 Col1a1 Myadm Rpl6 Gamt Prxl2b Banf1 Vim Hmgn1 Dhrs11 Dcn Anxa5 Cdkn1c Ppp1r1a Tle5 Hspa5 Tmod4 Smad5 Park7 Cxxc5 Gask1b Gadd45gip1
Acta2 Mybph Fbxw5 Vegfa Pcolce Arl6ip5 Ndufv2 Uqcc2 Psme2 Slc37a4 Lamtor2 Trim35 LOC685548 Tceal8 Cavin1 Coa5 Itm2c Cox7b Micos10 Anxa1 Mss51 Pgm1 Ptpn11 Zfand6 Atp5f1d
Tigar Ccdc80 Dlat Thap3 Rnf7 Gnb1 Vdac3 Serbp1 Dhrs7c Nap1l4 Pabir1 Nexn Eef2 Ppp3r1 Sod2 Atp5po Pnp Wsb2 Sparc Dffa Ndufa3 Marcks Tsc22d4 Ywhah Phospho1
Ndufb7 Aoc3 Rtl8a Mbd3 Tjap1 Prkar2a Raly Nlgn2 Hspb6 Smarcd3 Ltbp4 Nrep Akr1a1 Hhatl Ca3 Col5a1 Timm10 Tmem126a Ndufb5 Eln Pgam1 Tagln2 Calm3 Selenof Tuba1b
Guk1 Mrpl42 Ctbp1

Gene list: Simvastatin-1200 mg/kg in Corn Oil-Rat-Skeletal muscle-3d
